Organism: Homo sapiens
Source: Enrichr library FANTOM6 lncRNA KD DEGs
Set type: genes differentially expressed after knockdown, knockout, mutation or overexpression of the named gene
Resource: https://fantom.gsc.riken.jp/6/

Up-regulated or higher (83):
SLC2A12, OSR2, GSTA4, SNTG2, WFDC21P, ITGA2, ANK1, MRPS6, SRPX2, RASSF2, PCSK5, SCN9A, GOLGA8A, JAG1, MGARP, PLAGL1, RGL3, NICN1, MCC, TP53TG1, PAPPA, ABCA6, ACSS2, DPT, ZNF862,
SUGCT, PIK3IP1, SPATA18, ADAMTS19, LPAR6, STON1-GTF2A1L, CDC42EP5, FENDRR, NEAT1, ZSCAN30, CCDC144BP, ITGA8, CSDC2, NPY, LARP4B-DT, CCN4, RNU1-18P, NHSL2, ECHDC2, SEMA6D, KCNN2, SPRY1, TMEM198B, CNNM1, LINC02210,
DTX4, LINC03009, STON1, FGD4, PIK3R3, PLEKHG1, PRSS35, FBXO36, FAM131A, PTCHD4, ACAD11, LPAR3, LINC-PINT, LOC374443, KIAA1217, RBMS2, PGPEP1, FBXO44, RNU1-27P, WARS2-AS1, MEF2C, GOLGA8B, ZNF160, TBX5, C9,
DDR1, CHAC1, ECEL1P2, SLC5A3, LNCTAM34A, RGL1, LY6S-AS1, BFSP1

Down-regulated or lower (166):
AASDH, ABHD12, ACD, ACSL4, ADAMTS4, AKT3, ANKLE2, ANKRD44, ANLN, ANOS1, ARL6IP1, ARL6IP6, ARPC5, ATG16L1, ATL2, AURKB, BATF3, BCL2L12, BIRC6, C4orf46, C6orf141, CCDC34, CCDC82, CCNA2, CCNB1,
CCNB2, CDC20, CDC25A, CDK1, CDK2, CENPM, CEP162, CEP55, CHTF18, CKS1B, CLEC16A, CLMB, CLSPN, CSE1L, CXCL1, CXCL8, DAD1, DCAF15, DDB1, DDHD2, DDX39A, DNAJA4, E2F8, ECT2, ELFN1,
ETFA, EXOC6B, FBXO5, FEN1, FKBP15, FLYWCH1, FST, GINS3, GMNN, GOSR1, GSTCD, H1-1, H1-5, H2AZ1, H2BC12, H2BC4, H2BC5, H4C11, HERC3, HMGB2, IQCC, KIF11, KIF22, KIF4A, KIF4B,
KRTAP2-3, KTI12, LGR4, LMNB2, MAD2L1, MAGEF1, MCAM, MCM2, MIR4479, MKX, MND1, MSH6, MT2A, MYH10, NCAPG, NDC80, NEK2, NETO2, NIF3L1, NOC4L, NRGN, NUP155, NUSAP1, ORC1, PAWR,
PCM1, PCNA, PDCD6IP-DT, PELI2, PHIP, PIGM, PIM1, PJA2, PKMYT1, PLK1, PM20D2, POLR3G, PRC1, PRPS1, PSMA3-AS1, PTGS2, RACGAP1, RAD23A, RALY, RB1, RBBP8, RFC3, RFC4, RFC5, RMI1,
RPL3P2, SAAL1, SLC43A3, SMC1A, SMC2, SMC4, SON, SPAG5, STK39, SUCLG2, SUV39H2, TACC3, TBC1D1, TELO2, TM4SF1, TMEM185B, TMPO-AS1, TMTC4, TONSL, TRAF2, TRAPPC10, TRDMT1, TRIM35, TUBA1B, TUBA1C,
UBE2C, UBE2S, UBL7-DT, UGCG, USP5, XRN2, ZBTB14, ZC3H13, ZNF333, ZNF367, ZNF652, ZNF718, ZNF850, ZNF888, ZNHIT2, ZWINT

Set: LINC00630-ASO_G0223546_02-DEGs
